# eVLMC Embryonic Vascular And Leptomeningeal Cell Markers PMID30078729

Organism: Mus musculus
Source: Enrichr library HDSigDB Mouse 2021
Set type: gene signatures collected for Huntington's disease research
Resource: https://www.hdinhd.org/

Genes (125):
- Utrn (utrophin)
- Parva (parvin, alpha)
- Hspg2 (perlecan (heparan sulfate proteoglycan 2))
- Scube1 (signal peptide, CUB domain, EGF-like 1)
- Cnn1 (calponin 1)
- Wnt5a (WNT family member 5A)
- Tmem150a (transmembrane protein 150A)
- Col12a1 (collagen, type XII, alpha 1)
- Twist1 (twist basic helix-loop-helix transcription factor 1)
- Cgnl1 (cingulin-like 1)
- Lama4 (laminin, alpha 4)
- Lama1 (laminin, alpha 1)
- Foxp2 (forkhead box P2)
- Tfpi (tissue factor pathway inhibitor)
- Hdac7 (histone deacetylase 7)
- Rhoj (ras homolog family member J)
- Postn (periostin, osteoblast specific factor)
- Sdc1 (syndecan 1)
- Nbl1 (NBL1, DAN family BMP antagonist)
- Npr3 (natriuretic peptide receptor 3)
- Foxc1 (forkhead box C1)
- Mfap4 (microfibrillar-associated protein 4)
- Wwtr1 (WW domain containing transcription regulator 1)
- Ptk7 (PTK7 protein tyrosine kinase 7)
- Tgfbi (transforming growth factor, beta induced)
- Ccn4 (cellular communication network factor 4)
- Smad3 (SMAD family member 3)
- Fbn1 (fibrillin 1)
- Aldh1a2 (aldehyde dehydrogenase family 1, subfamily A2)
- A2m (alpha-2-macroglobulin)
- Tnc (tenascin C)
- Col6a2 (collagen, type VI, alpha 2)
- Hoxb4 (homeobox B4)
- Slc38a4 (solute carrier family 38, member 4)
- Kank2 (KN motif and ankyrin repeat domains 2)
- Olfml3 (olfactomedin-like 3)
- Limd2 (LIM domain containing 2)
- Pdgfrl (platelet-derived growth factor receptor-like)
- Egflam (EGF-like, fibronectin type III and laminin G domains)
- Adamts7 (ADAM metallopeptidase with thrombospondin type 1 motif 7)
- Pcdh18 (protocadherin 18)
- Igf2bp1 (insulin-like growth factor 2 mRNA binding protein 1)
- Ripor2 (RHO family interacting cell polarization regulator 2)
- Sfrp1 (secreted frizzled-related protein 1)
- Snhg18 (small nucleolar RNA host gene 18)
- Fblim1 (filamin binding LIM protein 1)
- Rcsd1 (RCSD domain containing 1)
- Serping1 (serine (or cysteine) peptidase inhibitor, clade G, member 1)
- Tmem39a (transmembrane protein 39a)
- Colec12 (collectin sub-family member 12)
- Rdh10 (retinol dehydrogenase 10 (all-trans))
- Col6a3 (collagen, type VI, alpha 3)
- Ctsk (cathepsin K)
- Kctd12 (potassium channel tetramerisation domain containing 12)
- Sh3pxd2a (SH3 and PX domains 2A)
- Csrp2 (cysteine and glycine-rich protein 2)
- Lgr4 (leucine-rich repeat-containing G protein-coupled receptor 4)
- Tns1 (tensin 1)
- Vamp8 (vesicle-associated membrane protein 8)
- Axl (AXL receptor tyrosine kinase)
- Fkbp10 (FK506 binding protein 10)
- Ebf3 (early B cell factor 3)
- Hoxb3 (homeobox B3)
- Ddr2 (discoidin domain receptor family, member 2)
- Fgfr2 (fibroblast growth factor receptor 2)
- Myl9 (myosin, light polypeptide 9, regulatory)
- Epha8 (Eph receptor A8)
- Pdgfrb (platelet derived growth factor receptor, beta polypeptide)
- Tmem132c (transmembrane protein 132C)
- Crispld1 (cysteine-rich secretory protein LCCL domain containing 1)
- Fbln1 (fibulin 1)
- Vamp5 (vesicle-associated membrane protein 5)
- Tent5a (terminal nucleotidyltransferase 5A)
- Uaca (uveal autoantigen with coiled-coil domains and ankyrin repeats)
- Adam19 (ADAM metallopeptidase domain 19)
- Sec24d (SEC24 homolog D, COPII coat complex component)
- Emilin1 (elastin microfibril interfacer 1)
- P3h1 (prolyl 3-hydroxylase 1)
- Dap (death-associated protein)
- Myadm (myeloid-associated differentiation marker)
- Notch2 (notch 2)
- Lama2 (laminin, alpha 2)
- Cdc42ep4 (CDC42 effector protein 4)
- Rhou (ras homolog family member U)
- Cped1 (cadherin-like and PC-esterase domain containing 1)
- Loxl2 (lysyl oxidase-like 2)
- Cavin1 (caveolae associated 1)
- Hoxb9 (homeobox B9)
- Efna5 (ephrin A5)
- Cyp1b1 (cytochrome P450, family 1, subfamily b, polypeptide 1)
- St6galnac3 (ST6 (alpha-N-acetyl-neuraminyl-2,3-beta-galactosyl-1,3)-N-acetylgalactosaminide alpha-2,6-sialyltransferase 3)
- Hoxb5 (homeobox B5)
- Ppp1r1a (protein phosphatase 1, regulatory inhibitor subunit 1A)
- Glipr2 (GLI pathogenesis-related 2)
- Igf2bp3 (insulin-like growth factor 2 mRNA binding protein 3)
- Oaf (out at first homolog)
- Tead2 (TEA domain family member 2)
- Fn1 (fibronectin 1)
- Ifitm1 (interferon induced transmembrane protein 1)
- Tgfbr3 (transforming growth factor, beta receptor III)
- Cd248 (CD248 antigen, endosialin)
- Emp1 (epithelial membrane protein 1)
- Ghr (growth hormone receptor)
- Pdzrn3 (PDZ domain containing RING finger 3)
- Serpinf1 (serine (or cysteine) peptidase inhibitor, clade F, member 1)
- Rbms1 (RNA binding motif, single stranded interacting protein 1)
- Rbms2 (RNA binding motif, single stranded interacting protein 2)
- Yap1 (yes-associated protein 1)
- Ngfr (nerve growth factor receptor (TNFR superfamily, member 16))
- Flnc (filamin C, gamma)
- Angptl4 (angiopoietin-like 4)
- Col5a1 (collagen, type V, alpha 1)
- Crispld2 (cysteine-rich secretory protein LCCL domain containing 2)
- Tpbg (trophoblast glycoprotein)
- Lamc3 (laminin gamma 3)
- Col2a1 (collagen, type II, alpha 1)
- Ptpn13 (protein tyrosine phosphatase, non-receptor type 13)
- Nynrin (NYN domain and retroviral integrase containing)
- Wipi1 (WD repeat domain, phosphoinositide interacting 1)
- Col23a1 (collagen, type XXIII, alpha 1)
- Lox (lysyl oxidase)
- Mrc2 (mannose receptor, C type 2)
- Ahnak (AHNAK nucleoprotein)
- Tex15 (testis expressed gene 15 meiosis and synapsis associated)
- Hoxc8 (homeobox C8)

Study: PMID:30078729
